BRD-M86331534_BJM-ctd2-9_SW620_6.0_h_10.0_um
Homo sapiens, Harmonizome dataset LINCS L1000 CMAP Signatures of Differentially Expressed Genes for Small Molecules

Set type: small molecule perturbation
Association: gene-small molecule associations by differential expression of gene following small molecule perturbation
Measurement: gene expression by L1000 assay

Increased expression (172):
1060P11.3, ABCA8, ADM, ALDH1A3, AMOTL2, ANKRD10, AREG, ARG2, ARID5B, ASNS, ATF3, ATF4, ATP1B1, BACH1, BCL10, BCL6, BLNK, BPGM, BTG1, BTG2, CASP7, CCN1, CCND2, CCNG2, CCNL1,
CD47, CD55, CDKN2AIP, CEBPB, CEBPD, CHAC1, CHIC2, CNOT4, COL15A1, CSGALNACT2, CTH, CXCL2, CXCL3, CXCL8, DCN, DDIT3, DDIT4, DNAJB4, DNAJB9, DUSP1, DUSP10, DUSP5, EFNA1, EGR1, EGR2,
EGR3, EIF1, EIF2AK3, EMP1, FHL2, FILIP1L, FOSL1, GABARAPL1, GABRP, GADD45A, GADD45B, GARS1, GBP1, GDF15, GEM, GPM6B, GSPT2, GSTM3, GULP1, HCCS, HERPUD1, HMGCS1, HSPA6, IER5, IFI16,
IFRD1, IGFBP7, IL6ST, IRF1, JMJD1C, JUN, JUNB, JUP, KDM3A, KHDC4, KLF4, KLF9, KLHL24, KRT15, KRT17, KRT6B, LARP6, LDLR, LUM, MAFF, MAN1A1, MARS1, MBNL2, MCL1, MIR22HG,
MMD, NEDD4L, NFIL3, NFKBIA, NIBAN1, PALLD, PDE4B, PDGFRA, PELI1, PHLDA1, PHLDA2, PLAAT3, PLAGL1, PLPP3, PMAIP1, PPARG, PPP1R15A, PRAME, PRNP, PRSS23, PSMD2, PTBP2, PTN, PTP4A1, RAB9A,
RB1CC1, RBM34, RELB, RHOB, RIOK3, RIPK2, RND3, RRAS2, SCGB1D2, SCGB2A2, SELENOP, SERINC5, SERPINB9, SFRP1, SGCE, SGK1, SIK1, SLC38A2, SMAD3, SNAI2, SQSTM1, SRPX, SRSF11, TAF1D, TARS1,
TES, TF, TGIF1, THBS2, TNFAIP3, TNFRSF10B, TOB1, TRIB1, TRIB3, TSC22D3, TUBB6, TUFT1, UPP1, USP15, VEGFA, VTCN1, WLS, XBP1, ZEB2, ZFP36, ZFP36L2, ZNF451

Decreased expression (77):
SLC19A1, BIRC5, GINS2, AURKB, MRPS16, SIX1, S100A8, LOX, METRN, NUP62, CDCA4, SCD, CDC25A, HMGA2, ALDH1A1, LAMP5, KIF20A, SOX4, SLC4A4, CTSH, POLR3K, PRG2, PRPF6, UBE2C, NOTCH3,
S100A9, DCTPP1, IMPDH2, AEBP1, CDH2, TIMP3, FN1, MRPL34, MCUR1, LYPD1, MARCKS, LSM4, NR2F6, NT5DC2, WFS1, DLGAP5, FKBP10, COPA, NME4, PLAC8, CDH6, BMP4, ALCAM, TMEM97, COL1A1,
LOXL1, CRIP2, S100A12, IGFBP2, FOLR1, B3GNT1, CCNA2, COL10A1, CXCL14, ENO2, PLK1, SNRNP25, LAPTM4B, CANX, PTDSS1, THAP11, APMAP, PURA, FGFR4, SEMA3F, CCNF, SULT1A1, BST2, SLC39A8, CCDC85B,
MLEC, WT1
